BRD-K78838262_AUSTRICINE_VCAP_6.0_h_10.0_um
Homo sapiens, Harmonizome dataset LINCS L1000 CMAP Signatures of Differentially Expressed Genes for Small Molecules

Set type: small molecule perturbation
Association: gene-small molecule associations by differential expression of gene following small molecule perturbation
Measurement: gene expression by L1000 assay

Increased expression (6):
CHI3L1, ADM, G0S2, EFEMP1, ZEB1, AREG

Decreased expression (3):
- LAPTM4B (lysosomal protein transmembrane 4 beta)
- PLK2 (polo like kinase 2)
- GRIA2 (glutamate ionotropic receptor AMPA type subunit 2)
